Gene list: MGS976 Murine age9wk heart doxycycline treated v WT GSE59672
Species: Mus musculus
Database: Enrichr library SysMyo Muscle Gene Sets
Study: GSE59672
Set type: genes differentially expressed in disease samples or models against controls
Resource: http://sys-myo.rhcloud.com/

Down-regulated or lower (153):
5033430I15Rik, Abhd8, Adgre1, Aif1, Akap12, Alas1, Alas2, Angptl2, Aplnr, Atp5mc1, BC028528, C1qc, C3ar1, Ca7, Cacna1g, Casq2, Cbr2, Cc2d2a, Ccnd2, Cd34, Cd68, Cenpf, Cfp, Ciart, Clec4n,
Col15a1, Col6a1, Col6a2, Crip1, Crlf2, Csf1r, Ctdnep1, Cxcr4, Cybb, Dact1, Dbp, Dpt, Emp3, Enpep, Epsti1, Fam114a1, Fbxl8, Fez2, Fgf16, Fhl2, Fitm1, Folr2, Fscn1, Gask1b, Gimap4,
Gja1, Gm11451, Gng11, Gusb, H2-Aa, H2-Ab1, Hopx, Hspb3, Htra1, Ifi27l2a, Ifi30, Ifngr2, Igfbp7, Ighm, Il15, Il17d, Inppl1, Itm2a, Jam3, Jarid2, Kcnd2, Kcnn2, Kdelr3, Klhl30, Lacc1,
Lgals9, Lingo3, Lrrc3b, Lum, Lxn, Ly86, Lyn, Lyz2, Map2k6, Map7d1, Mapkapk3, Meox2, Mgl2, Mlf1, Mmp15, Mndal, Mrpl12, Mrps22, Mtfp1, Nckap1l, Nlrp5, Nr1d1, Nrarp, Nrep, Nudt16l1,
Nudt3, Ogn, Osbpl8, Pcolce, Pdp1, Pdss1, Pf4, Plekhh3, Plxnd1, Postn, Ppat, Ppil1, Prkab1, Psmb10, Ptpn18, Pxdn, Pycard, Rab3il1, Rcor2, Reep1, Retnla, Rgs10, Rpa3, Rtp4, Sdr39u1,
Sh3kbp1, Slamf9, Smco4, Smoc2, Smtn, Smtnl2, Stab1, Tecr, Tfrc, Timd4, Tm4sf1, Tmem25, Tmem65, Tmem86a, Tnfaip8, Tnfsf10, Tnnt1, Tomm40l, Tpm4, Trak1, Trim5, Tspan12, Tspan13, Tspan15, Tuba4a,
Vasp, Wnt5a, Zfp428
